Gene list: CRCGN015_HEPG2_48H:P15
Species: Homo sapiens
Database: Harmonizome dataset Carcinogenome Chemical Perturbation Carcinogenicity Signatures
Description: uracil mustard 11.27 um perturbation at 48 h in HEPG2 (Carcinogenome)
Set type: small molecule perturbation
Association: gene-small molecule perturbation associations by differential expression of gene following small molecule perturbation
Measurement: gene expression by L1000 assay

Increased expression (325):
CDPF1, H2BC21, POLD4, P4HA2, DDB2, FDXR, INPP1, ITFG1, GSTZ1, DNAJB2, EPS8L2, TUBB6, PHKA1, YPEL5, CDIP1, TMEM134, JUP, UFM1, MICAL1, IER5, TNS3, LRP10, GPC1, FHL2, ANKRA2,
GABARAP, BLCAP, PHLDA3, SARS1, APOBEC3C, ORAI3, RALGDS, NIT1, DLG5, TUBG2, MVP, GADD45A, GNAI1, PBXIP1, ROGDI, PLSCR3, PINK1, TRIM22, TRIB1, RNF187, TP53I3, ALDH7A1, SCPEP1, DYNC1I2, DKK3,
DNMT3A, YIPF3, CBY1, PERP, RABAC1, DENND1B, METTL25B, FAM114A1, OPTN, DCUN1D4, H2AC6, LIMK2, FMNL3, ATG14, GAL3ST4, CYB5R1, CHGB, CALCOCO1, AOAH, MICALL1, CYP17A1, RAB38, CREBL2, NMRK1, KLF11,
H2AC19, PPME1, DUSP6, RNPEP, COL17A1, VPS45, ORMDL2, CD59, PLXNB2, ICAM1, ITM2B, PDLIM1, LAMB3, MAGED2, NCF2, CHST1, SLC38A10, CES2, CTSV, GRN, CYBB, C1RL, TIMP2, PNRC1, TXNL4B,
PHF21A, AMPD2, CYP21A2, SDC4, GPATCH2, KATNIP, TOR1B, FAT1, TUFT1, ZMAT3, HECTD3, RRAGC, COQ6, MYH9, AMIGO2, ATOSB, COL4A5, TRAPPC3, RTL8A, SEMA3C, ACADVL, OSTM1, HCK, PDE6B, SPRR1B,
TMEM53, CIRBP, FSTL3, CTSD, PRSS16, CLCA2, ARFGAP3, SQOR, NUAK1, SPINT1, COPG1, KIAA0319L, ANKZF1, BTG2, EPHA2, JAG2, SUPT3H, ATP6V1E1, BDH1, CCDC25, ADGRG1, THBS3, TMEM59, CEMIP2, IQSEC2,
BDKRB2, TMEM127, RHOC, ZSCAN9, TNFRSF21, METTL22, MAP1LC3B, GLI3, PLEK2, HLA-E, PLK2, PLAC1, WHR1, KIZ, WHRN, SSH3, FAM50A, GABARAPL2, SCRN1, TSG101, CD9, ZBED2, HSPB1, S100A11, ENAH,
DNASE1L1, LY6G6F-LY6G6D, TIGAR, GABARAPL1, CNKSR1, RAB4B, EFNA1, GPR87, COQ9, HAGH, MAPK13, ARMCX4, BSDC1, TMEM184B, RIPK4, RIN2, SYNPO, LIN37, CYP11A1, OS9, CAPRIN2, TTC13, SUSD6, TM7SF3, HSPBAP1,
CST5, CCNG2, AOX1, RRAS, OSBPL10, SLC67A1, IRGQ, CSRNP2, CXXC4, CYP2A6, ZNF514, EIF4A2, STUB1, CD86, ARHGAP25, GTPBP2, MAF, SLC25A12, PYGB, MAP7D1, ITGAV, CST2, HSD3B2, PON3, ABCC8,
PAOX, FNDC3B, ZCWPW1, SETBP1, DCAF8, RTL8C, COMMD3, NOL3, POMGNT1, PITPNM1, FIG4, EFHC1, CDK3, MLLT11, PMP22, TGFB2, ARID5A, DSE, P2RX4, TAX1BP3, CBX7, ANOS1, HBP1, DNASE2, TMEM74B,
DRAP1, ARHGAP1, PTPN1, RPS6KA6, AP1G2, IDUA, SMIM29, STYXL1, BTG3, DHRS7, PMVK, TNFRSF10B, SUGCT, SPSB3, MARK4, NSG1, TNFSF12-TNFSF13, ZNF79, RBKS, HCFC1R1, FASN, EFNA4, TNFSF10, UBE2L6, MMP24-AS1-EDEM2,
SIN3B, STN1, GLRB, HSD17B3, BTN2A2, IRF9, RNF19B, CCDC90B, GOLGB1, MEIS1, CERS4, IGF2R, CSF1R, ETV5, S100A2, CXCL13, ITGAM, NPC2, SLC50A1, PMAIP1, FABP6, RTCB, OLFML2A, NPDC1, DNAJC4,
CYP11B2, KIAA0930, QSOX1, TERF2IP, MMP2, C1QB, C1QA, NCF1, NAGK, INPPL1, IL17RA, PPP2R3A, ESYT1, RHBDF2, BTN2A1, PPP1R14D, UBAP1, RGPD1, SPSB1, INSM1, CST1, ABCC10, SPRR1A, IFT140, CYP11B1

Decreased expression (443):
CEBPZ MCM3 LBR CDC20 S100P CCNA2 CDC45 DBF4 ISOC1 EZH2 CDC25B KIF4A PLK1 APOA2 KIF20A VRK1 PLIN2 DCK HADH MCM10 USP1 CDC6 PPIH SUV39H1 RPIA
MCM6 MTERF3 STMN1 SLC5A6 CDT1 OIP5 MCMBP FEN1 SPC25 BIRC5 CENPE NEIL3 TOP2A HMGB2 ABCE1 PRC1 USP39 MAD2L1 MYBL2 MCM5 FANCC LSM6 FBXO5 BORA EXO1
EXOSC9 PSMG1 TAF5 H2AX ARHGAP11A MIS18A PCBD1 MPHOSPH10 RBM14-RBM4 ASF1B ENOPH1 FOXM1 SNRPF GINS2 POLA2 CHAF1B PBK ERCC6L RFC3 TIPIN SNRPA HMMR UBE2C TCERG1 CETN3
MKI67 CDCA3 TM9SF3 KIF18B APOH OBI1 KIF15 TP53RK TEX30 DHFR NUDT1 ANP32B PFAS CCNB2 UBE2S NCAPD3 ANAPC10 TTK CDK1 CSE1L NUP85 NCAPH TUBGCP4 CLN6 KIF11
MSH2 MCM7 PARPBP RFC2 NDUFAF4 TMEM38B NPR2 DNAJC2 SMC3 PAICS RIOK2 CDKN3 TPX2 TRIP13 DNAJC9 AURKB CCNB1 SPAG5 POLE EXOSC8 RLIG1 MRPS2 TTC27 CHD1 POLA1
DEPDC1 DLAT CENPA NUP205 IPO5 FANCA PSIP1 CCNH RBMX NAE1 ASPM UCK2 FANCI GGCT NEK2 LMNB1 NOC4L DONSON CENPN SKA1 SLC25A13 CCDC59 NUP54 MTREX CHAF1A
CHRNA5 TRMT5 HSPA14 POLK SNRPD2 KIFC1 DNTTIP2 PUS7L RFC4 RRP9 PHGDH HJURP DDX39A SRSF7 LCMT2 TFAM NDC1 CDCA4 MEPCE RPP30 SLC17A9 DAZAP1 DLGAP5 ZBTB35 GABPB1
HMGN2 SNRPA1 E2F8 TACC3 GINS1 DDX10 NSMCE4A DCLRE1A BRCA1 GNL3 GPN3 ANP32E NOC3L PGRMC1 SPDL1 EBNA1BP2 ADH5 DTL UNG ASF1A MRPL16 SLC35A1 DUT SHMT1 RBM15
PSMA3 NEK4 AURKA NOL11 CDCA8 CDKN2AIP HNRNPD UBR7 RACGAP1 CTCF POLE2 EIF3J PUS3 NAA15 TMPO HAT1 CHPT1 PLK4 ZDHHC6 KATNA1 EIF4E LARP7 HNRNPR PCLAF PDSS1
PAXIP1 SMC4 TOE1 LSM3 KIF14 GNA12 UXT NUP93 HOXC4 MCM4 MRPL3 NPM3 TDP1 SRSF3 SHCBP1 MRPL19 MAK16 HNRNPA2B1 RMI1 RWDD1 EIF4EBP1 SNRPB2 AAAS MSH6 AFG3L2
MTMR2 SRMS SSRP1 MCM9 TIMELESS TROAP DEK GCSH SUZ12 SEH1L POLR1A H2AZ1 UCHL5 PTTG1 HMGB1 KIF18A PUS1 PRPF4 CDC25C EIF3B GRWD1 DPH2 NME4 SMCHD1 CHEK1
RRS1 TMEM97 FBL EED AIMP1 SYNCRIP RCC1 CDK4 FUT4 NDC80 ABL1 GRK6 ZNF384 HEATR1 MCUR1 MTIF2 BLM ZBTB24 EEF1E1 SNRPG CDK2 GPHN PSMA4 MAGEB2 THAP12
NOLC1 LOC112694756 HPRT1 HNRNPA3 XPO6 H2AZ2 VAT1 CEP76 TCP1 PPIP5K2 SFMBT1 GAR1 SLC68A1 ZNF146 UTP20 PYDC1 POLR1G CDKN1B ANAPC1 NUSAP1 HMGN1 E2F1 MRM2 XPO1 TK1
CENPU SNX5 METTL18 KIF20B HAUS3 WTAP PEAK1 HMGCR SRSF2 FIRRM DSN1 PTDSS1 CEP55 NUP133 SKI URB2 AUNIP MYC DIMT1 HNRNPAB ASDURF TATDN2 STIL NCAPG2 CPSF6
ZNF587B CFAP20 LRPPRC PIK3R4 RBL1 GSTM5 CCNF GLRX5 ICE2 SMYD5 LSM5 ANKRD40 GTSE1 ADISSP ATAD2 SIVA1 DHX29 MTHFD1 HOXC10 FAM20B MPC2 CMC2 HNRNPH3 RBM10 ESF1
NUS1 PIMREG PDF PPRC1 NDUFV2 RPS5 CENPB POLR3K NOP56 SOAT2 DKC1 STK26 RAD54L NDUFC1 CAND1 NPM1 BRIX1 WDR43 SETD1B MRPL15 KIF22 BUB3 LOC124905557 AGPAT5 ELOVL6
PRPS2 KLHL7 BCLAF1 GINS3 CLEC11A PDHA1 CASP8AP2 HMBS THOC2 MRTO4 NSA2 RPP25 U2SURP DPAGT1 SCCPDH SEPHS2 NUP107 UBA2 SELL ANKRD10 LBHD1 SPOUT1 PTGES3 NKRF WDR76
SPPL2A CHUK SCAF8 APPL1 DNAJC3 TOP2B THOC7 UTP3 ZWILCH NHP2 FASTKD3 AXIN1 ATAD3A MRPL39 CDC23 C1QBP KIF23 SMARCE1
